Experiment: FLI1 KD HUMAN GSE27524 CREEDSID GENE 1609 DOWN
Species: Homo sapiens
Database: ChEA3 benchmark signatures
Content: genes that go down after a single transcription factor is knocked out, knocked down or overexpressed (GEO study)

Genes (288):
GRPEL1, MCL1, PPIF, EGR3, WT1, CCDC86, CLN6, POU4F2, IL1RAP, NPR3, DCLRE1B, DDX52, POP1, PKMYT1, BRIX1, MCM4, E2F1, PCSK2, CD83, TXLNG, RUNX3, GRWD1, MCMBP, NR0B1, RIPK4,
CCND1, RAP1GAP, SLBP, PRKCB, KDM7A, SMG5, TNFRSF12A, PYCR3, NLGN4X, BAMBI, BCL11B, SLC26A2, PLAGL2, ID2, FGFR3, PUS1, CLDN1, POU4F1, TXNIP, DGKG, CDC25A, USP36, GLCE, F3, HHEX,
FUT9, KCNJ18, CDC6, CAPN15, DLX5, NOLC1, PAPPA, SLC25A32, AKAP8, CDCA4, OSTM1, PADI2, STEAP1, E2F5, EXO1, RNF125, TFDP1, ZNF124, DAPK2, MRS2, NOL6, THEM6, EGR1, EPB41, SIK1,
ZNF551, SHISAL1, SLCO5A1, FDX1, PPRC1, SH2B3, SH3PXD2A, H2AC6, RIBC2, KDSR, FHL2, FADS3, FZD1, ST8SIA5, DTL, RAB11FIP1, MAK16, LRRC8B, POLR1G, CALCB, JCAD, CITED2, CACNB2, NKX2-5, EXOSC7,
SLC24A3, CCNE2, ABHD6, TOR1B, SKP2, SMAGP, UNG, TRIB1, LETM1, MGAT4C, TEAD4, RRP1, TTLL12, NPY5R, ETS2, IMP3, NDUFAF4, EEF1E1, DDX11, ADRA1D, PDSS1, CSPG5, BCL7A, REEP1, NT5DC3,
RCL1, SGK1, EXOSC4, SNHG17, WDR76, IRX5, GEMIN4, RAMP1, PAX9, NIP7, CLSTN2, USB1, UTP20, TPSB2, ALPL, ORC1, NPY1R, DNAJC12, ADAMTS1, SLC35F2, PCDH8, CADPS2, NOP2, MYB, CCNE1,
ARC, MSC, STEAP3, SSR3, TFEC, HTR1F, SNHG3, ATP1A1, KCNN1, LBH, GCH1, DBNDD2, SYNC, OBI1, UBE2G2, GYG2, FOS, TRPM4, HSD17B2, AEN, FGF13, EGR2, PRR5L, RRP7BP, ADRB3,
PALS1, KIFC3, CEP85, DLG2, PUS7, CXCR4, FAS, KLHL21, LYRM1, PTGER3, HK2, PPP1R1A, PLS1, RUBCNL, DGKD, IDH3A, SDC4, MYBBP1A, FEV, SLC7A6, MYOM2, IGF1, GRK5, CER1, UAP1,
RPP25, PPAN, SLC5A6, MAFF, EXOSC9, TMEM243, HSPA4L, DCLRE1A, RCOR1, ABTB2, NR4A3, YRDC, SLC29A1, CAMTA1, NFATC2IP, CHN2, SUV39H2, KHK, TBC1D5, C7, POLR3K, DKC1, ID2B, PNO1, PARM1,
URB2, DCTPP1, KALRN, DDX21, RHOH, PENK, NUDT11, SSX2B, TFRC, NAA15, FOSL1, NEDD4, ZDHHC3, RFWD3, DUSP26, KIT, NUDT15, DKK2, CHRNA5, DAB1, RRS1, SRSF6, NUP58, HOOK1, EXOC6B,
SNORA21, NUP50, XPO4, RRP9, PKP1, TTC13, TNFRSF21, CALML4, WWC1, TIMM50, MYO10, FCHSD2, YPEL5, BRIP1, RASSF1, SLC11A2, KLF2, FLI1, XRCC3, PEG3, GINS3, CDH8, MARCHF1, HOXD13, CDC45,
NKX2-2, KRT18, ZBTB16, GNA14, RET, ZNF239, SOX2, KMO, BYSL, MYC, MRTO4, PNP, GFRA2
